CPC017 MCF7 6H-my-5445-10.0
Homo sapiens, Enrichr library LINCS L1000 Chem Pert

Set type: genes differentially expressed after treatment with a drug or compound
Resource: https://clue.io/

Up-regulated or higher (61):
- ABCC5 (ATP binding cassette subfamily C member 5)
- ACAA2 (acetyl-CoA acyltransferase 2)
- ADCYAP1 (adenylate cyclase activating polypeptide 1)
- AGPAT5 (1-acylglycerol-3-phosphate O-acyltransferase 5)
- ANKRD12 (ankyrin repeat domain 12)
- ARHGEF6 (Rac/Cdc42 guanine nucleotide exchange factor 6)
- ARIH1 (ariadne RBR E3 ubiquitin protein ligase 1)
- ATN1 (atrophin 1)
- C5 (complement C5)
- CASP1 (caspase 1)
- CCND2 (cyclin D2)
- CD81 (CD81 molecule)
- CDC14B (cell division cycle 14B)
- CDC42EP4 (CDC42 effector protein 4)
- CDH3 (cadherin 3)
- CLN3 (CLN3 lysosomal/endosomal transmembrane protein, battenin)
- CLOCK (clock circadian regulator)
- COL4A3 (collagen type IV alpha 3 chain)
- COPS8 (COP9 signalosome subunit 8)
- COPZ1 (coat protein complex I subunit zeta 1)
- COX7C (cytochrome c oxidase subunit 7C)
- CPA2 (carboxypeptidase A2)
- CUL4B (cullin 4B)
- CUL5 (cullin 5)
- CYP51A1 (cytochrome P450 family 51 subfamily A member 1)
- DDX28 (DEAD-box helicase 28)
- DKFZP434A062 (uncharacterized LOC26102)
- DMWD (DM1 locus, WD repeat containing)
- DTL (denticleless E3 ubiquitin protein ligase adapter)
- DTX2 (deltex E3 ubiquitin ligase 2)
- EP300 (EP300 lysine acetyltransferase)
- EXT1 (exostosin glycosyltransferase 1)
- FSD1 (fibronectin type III and SPRY domain containing 1)
- GMFB (glia maturation factor beta)
- HINT1 (histidine triad nucleotide binding protein 1)
- HUNK (hormonally up-regulated Neu-associated kinase)
- HUS1 (HUS1 checkpoint clamp component)
- IFT122 (intraflagellar transport 122)
- IPO7 (importin 7)
- ITCH (itchy E3 ubiquitin protein ligase)
- ITGA4 (integrin subunit alpha 4)
- ITGB1BP1 (integrin subunit beta 1 binding protein 1)
- ITPR1 (inositol 1,4,5-trisphosphate receptor type 1)
- KLHL26 (kelch like family member 26)
- KPNB1 (karyopherin subunit beta 1)
- MAPKBP1 (mitogen-activated protein kinase binding protein 1)
- MPZL1 (myelin protein zero like 1)
- MSX1 (msh homeobox 1)
- MTCL1 (microtubule crosslinking factor 1)
- MVB12B (multivesicular body subunit 12B)
- NALF2 (NALCN channel auxiliary factor 2)
- NPM1 (nucleophosmin 1)
- NR0B2 (nuclear receptor subfamily 0 group B member 2)
- PRR14L (proline rich 14 like)
- PSG1 (pregnancy specific beta-1-glycoprotein 1)
- RAD50 (RAD50 double strand break repair protein)
- TOX (thymocyte selection associated high mobility group box)
- UCP3 (uncoupling protein 3)
- WASHC4 (WASH complex subunit 4)
- YME1L1 (YME1 like 1 ATPase)
- ZNF329 (zinc finger protein 329)

Down-regulated or lower (30):
NAXD, HCG4B, BATF, GULP1, CSNK1A1, ALPK3, CBFA2T2, APEH, AHNAK, CEP57, PLSCR1, PRKACA, DSG2, GARRE1, AMZ2, CIB2, FAM120A, EPHB1, BAHD1, FOXG1, TBP, CPNE6, NOTCH1, ARL3, H4C4,
ANXA11, FXR1, ACTL6B, APLNR, AICDA
